Chipseq T47D Trps1 Chd4 GSE114213 1
Homo sapiens, Enrichr library RNAseq Automatic GEO Signatures Human

Study: GSE114213
Set type: genes differentially expressed between conditions of a GEO RNA-seq study

Up-regulated or higher (250):
AACSP1, ABCA1, ABCA12, AC006449.1, AC006449.2, AC009299.4, AC010886.2, ADAMTS20, ADGRE1, ADRA2A, AKAP6, AMOTL1, ANKRD30BP1, APH1B, ARHGAP20, ARHGAP24, ARRDC3, BAGE2, BICD2, BMPR1B, BP-2189O9.2, C1orf167, C2orf78, C4B, CACNA1F,
CAMK2D, CARNMT1, CCDC144NL, CD164, CD36, CDC50A, CDK14, CELF3, CEP20, CHRD, CHRM1, CLIC6, COL11A2, COL27A1, COL5A2, COQ10A, CPED1, CRISP3, CSNK2A2, CT476828.21, CT476828.5, CTD-2132N18.3, CXXC4, DCAF8L1, DCAF8L2,
DCT, DHRS2, DIRC3, DOCK2, DUX4L17, EID3, EIF3FP1, EPHA4, EPHA6, EPHB2, EPO, FADS6, FAT2, FGF12, FMO4, FOXN3, FRY, FSTL5, FUT9, GNAI1, GNG4, GOLGA7B, GRAMD1B, GRIK2, GUCY1A2,
GUCY2D, HDX, HEPH, HSDL2, HSP90B1, HSPA5, IFRD1, IGDCC4, IGHG4, IL3RA, JMY, KCNK9, KIF17, KLHL24, KRT81, LA16C-4G1.4, LAMA2, LAMC3, LCOR, LIFR, LIMCH1, LIN28A, LIN7A, MAB21L4, MAGEA10,
MAGEA2, MAGEB6, MAGEB6B, MAGEC1, MAML2, MAN1A1, MAPK8IP2, MAT1A, MEIS3, MESD, MPZL3, MRFAP1, MROH2A, MTCO1P1, MTUS1, MUC20, MUC4, MUC6, MYLIP, NAALADL2, NCKAP5, NDST4, NECTIN3, NHLRC3, NHS,
NINL, NLRP1, NMNAT2, NPR1, NR1D2, NTN4, NUTM2A, ODC1, OR51B6, OR51I1, OR51I2, OR51J1, OR51K1P, OR51M1, OR52D1, OTUD3, PALM3, PAPPA2, PCDHGA4, PCLO, PCSK5, PEG10, PERP, PI15, PKD1L1,
PLA2G12A, POTEG, PPARGC1A, PPP1R1B, PPP1R3C, PPP4R3C, PPT1, PRKG2, PRTG, PTCHD1, PTGS1, RABGGTB, RAG1, RHOBTB1, RIMBP3B, RIT1, ROCK1P1, RP11-12A20.6, RP11-149F8.4, RP11-154P18.2, RP11-156P1.2, RP11-216M21.1, RP11-216M21.4, RP11-456N14.6, RP11-744O11.2,
RP11-788A1.1, RP13-492C18.2, RP5-850E9.3, RPL3P4, RPL41P2, RPS23P5, RUNX1T1, RYR2, SDC4, SEMA3E, SERPINA5, SHISAL1, SLC13A3, SLC16A9, SLC2A3, SLC39A14, SLC5A4, SLITRK6, SPINK5, SPTBN4, STRCP1, SULF1, SYTL2, TBC1D26, TBC1D9,
TENM1, TEX19, THEM5, THSD7A, THY1, TLL1, TNFSF12-TNFSF13, TNFSF15, TOMM22, TP53TG3C, TP63, TPRG1, TRIM15, TRIM38, TRIM6, TRIM74, TSPOAP1, TSPYL5, TUBB3, TULP4, TXLNB, UNC5C, WDR72, XG, XK,
ZBTB20, ZCCHC24, ZDHHC11B, ZFHX4, ZKSCAN1, ZKSCAN2, ZKSCAN8, ZNF197, ZNF221, ZNF227, ZNF252P, ZNF28, ZNF426, ZNF45, ZNF468, ZNF525, ZNF608, ZNF616, ZNF664, ZNF761, ZNF765, ZNF815P, ZNF836, ZSCAN29, ZSCAN31

Down-regulated or lower (250):
H3C15, EIF4EBP2, PRKACA, PTPN1, SLC7A6, UHRF1, H2AC8, MCM2, H1-5, H1-3, CIT, RP11-552F3.12, PPP1R2, CDCA4, MIEF2, H2AC14, H1-2, USP30, MTOR, YWHAZ, STRAP, LMAN2, HSD17B10, MCM4, WBP1L,
MGME1, TRIP13, AC004381.6, EFTUD2, KRT18, CD24, KIF18B, MEA1, OVOL2, UNG, H2BC17, RUMY3, EBPL, LURAP1L, ARHGEF37, STC2, INCENP, WT1, CDC20, RBM24, CNOT6, CLDN1, GSTM1, RPA2, NUSAP1,
MAP6D1, RMND5B, MATN3, SRP9, MAP3K3, KPNA2, XBP1, EI24, PARD6B, PIK3R3, SLC7A5, EIF3I, APMAP, DCTPP1, P2RY2, IDH2, XPO7, OSTF1, SERPINA6, ATIC, BCAT2, APLP2, NIPSNAP2, JAK1, KRT19,
PAPSS1, AURKA, CHD4, PTPMT1, DOLPP1, PGLYRP2, FDFT1, RFWD3, C1GALT1C1, ABHD2, FANCA, SCUBE2, DHTKD1, TOB1, RUMY4, WSB2, PI4K2A, ACAT2, RP1-34B20.21, TYMS, KRT15, UBE2C, TMEM9B, NXPH3, VDAC1,
FBXO5, PSRC1, BOC, DHX33, POLE3, RAB5B, SET, PSMB3, CDC25B, COPS6, CADM1, TSPYL1, MYCBP, TUBA1B, EBP, NIF3L1, DYNC2I2, MTHFD1, GOT2, CCDC117, TNK2, NUP93, CAP2, CRIM1, ARF6,
OLFM1, CRYBG1, RPN2, TAGLN2, RAP2A, LDHA, H3C1, CMTM7, H2AC20, HJURP, RPA1, MCM7, FKBP4, WIPI1, GIPC1, EIF2S1, H2BC9, VTCN1, RPS6KB2, PFN1, KMT5A, SACK1D, LMAN1, OGFOD1, PRADC1,
UCP2, CNOT11, CDC23, NELFCD, PLK1, OLFML3, SFXN2, KIF22, THRSP, BSCL2, LITAF, CALU, MGAT2, TTLL1, XYLT2, H1-4, KCNK5, H2BC4, H3C2, KIAA1191, TK1, IQGAP3, PARVA, LSM12, FLNB,
PXMP4, FANCG, TMEM187, DEGS2, TOR1A, KRT8, SLC25A1, JPT1, JPH2, PPP1CA, B4GALT5, CHEK2, MICB, CDKN3, ACOX2, POC1A, AMFR, MGP, ACLY, CCND1, MSX2, CRKL, H3C14, SUMO3, CXCL12,
MCM3, UGCG, CSTF2, TUBG1, POLA2, TUBB, H2AC17, LANCL1, SUV39H1, GRPR, DAZAP2, RPN1, GET1, NEMP1, TM7SF3, GCSH, GINS2, EME1, MORF4L1, H4C4, RIPOR3, ANLN, AHCYL1, PTGES, ABCC11,
MYC, PHLDA1, RHOB, SLC25A11, ELAVL1, TMEM109, AGR2, SLC44A2, RRM1, MCM5, LSM12P1, CDK2, LAPTM4B, NEK2, EXOSC5, TUBB4B, PDZK1, SLAIN2, RMDN3, CHSY1, TMSB4X, PUDP, CISD2, SLC25A10, INSIG1
